Gene list: Genes Down-Regulated Upon Heat Shock In Quadriceps Of WT Mice GSE95602
Species: Homo sapiens
Database: Enrichr library HDSigDB Human 2021
Study: GSE95602
Set type: gene signatures collected for Huntington's disease research
Resource: https://www.hdinhd.org/

Genes (77):
- SDC1 (syndecan 1)
- AQP2 (aquaporin 2)
- QTGAL (queuosine-tRNA galactosyltransferase)
- ZFYVE16 (zinc finger FYVE-type containing 16)
- FOXN2 (forkhead box N2)
- AMPD2 (adenosine monophosphate deaminase 2)
- KLHL5 (kelch like family member 5)
- SIN3A (SIN3 transcription regulator family member A)
- GLS2 (glutaminase 2)
- HOXB6 (homeobox B6)
- PLS1 (plastin 1)
- ARID3B (AT-rich interaction domain 3B)
- KDR (kinase insert domain receptor)
- RAB3IL1 (RAB3A interacting protein like 1)
- ARHGAP18 (Rho GTPase activating protein 18)
- KLHL4 (kelch like family member 4)
- ZNF827 (zinc finger protein 827)
- DLX3 (distal-less homeobox 3)
- PTCH2 (patched 2)
- BCL11A (BCL11 transcription factor A)
- SRARP (steroid receptor associated and regulated protein)
- MMP11 (matrix metallopeptidase 11)
- PTMS (parathymosin)
- CXXC5 (CXXC finger protein 5)
- TRPM4 (transient receptor potential cation channel subfamily M member 4)
- SCAI (suppressor of cancer cell invasion)
- DDIT4L (DNA damage inducible transcript 4 like)
- NXPE2 (neurexophilin and PC-esterase domain family member 2)
- SIX5 (SIX homeobox 5)
- ARMC7 (armadillo repeat containing 7)
- MYCN (MYCN proto-oncogene, bHLH transcription factor)
- NOS2 (nitric oxide synthase 2)
- CPNE3 (copine 3)
- SOX15 (SRY-box transcription factor 15)
- CLCA1 (chloride channel accessory 1)
- IL10RB (interleukin 10 receptor subunit beta)
- TSPAN2 (tetraspanin 2)
- ALMS1 (ALMS1 centrosome and basal body associated protein)
- ZNF503 (zinc finger protein 503)
- EXD2 (exonuclease 3'-5' domain containing 2)
- CCDC125 (coiled-coil domain containing 125)
- SAMD5 (sterile alpha motif domain containing 5)
- MAP3K1 (mitogen-activated protein kinase kinase kinase 1)
- VGLL4 (vestigial like family member 4)
- TRIB2 (tribbles pseudokinase 2)
- ABI3BP (ABI family member 3 binding protein)
- ARHGAP29 (Rho GTPase activating protein 29)
- SERTAD4 (SERTA domain containing 4)
- PYHIN1 (pyrin and HIN domain family member 1)
- RNF139 (ring finger protein 139)
- FAM167A (family with sequence similarity 167 member A)
- KCTD7 (potassium channel tetramerization domain containing 7)
- RCOR3 (REST corepressor 3)
- PEX26 (peroxisomal biogenesis factor 26)
- WSCD2 (WSC domain sialate O sulfotransferase 2)
- SLC24A4 (solute carrier family 24 member 4)
- SIX4 (SIX homeobox 4)
- MOB3A (MOB kinase activator 3A)
- MNDA (myeloid cell nuclear differentiation antigen)
- LCT (lactase)
- TFEC (transcription factor EC)
- MYCT1 (MYC target 1)
- IRF6 (interferon regulatory factor 6)
- SERPINB1 (serpin family B member 1)
- MYBPHL (myosin binding protein H like)
- NLRP1 (NLR family pyrin domain containing 1)
- TNK2 (tyrosine kinase non receptor 2)
- MORC3 (MORC family CW-type zinc finger 3)
- SFTPB (surfactant protein B)
- TJP1 (tight junction protein 1)
- KCTD11 (potassium channel tetramerization domain containing 11)
- CAV2 (caveolin 2)
- CROCC (ciliary rootlet coiled-coil, rootletin)
- RGS6 (regulator of G protein signaling 6)
- YPEL2 (yippee like 2)
- PODXL (podocalyxin like)
- INTS6L (integrator complex subunit 6 like)
